Organism: Homo sapiens
Source: Enrichr library LINCS L1000 Chem Pert
Set type: genes differentially expressed after treatment with a drug or compound
Resource: https://clue.io/

Up-regulated or higher (40):
ABI2 AKR1C1 ARPC2 ASB4 BATF BAX C2orf68 C5 CA12 CACYBP CBFA2T2 CDK1 CHRDL1 CIZ1 CLTA CYP2R1 DHRS2 DLGAP1 DLGAP4 DOCK2 DSG2 EP400 GAPDH GNB5 GUCY1B1
HDC HNRNPH2 INF2 ITGB2 KCTD14 NAXD NOTCH1 PIN1P1 PMEPA1 PRNP PTGER4 PTK2B RTN3 SIGLEC8 SRCAP

Down-regulated or lower (15):
- DCAF7 (DDB1 and CUL4 associated factor 7)
- COL10A1 (collagen type X alpha 1 chain)
- DPM3 (dolichyl-phosphate mannosyltransferase subunit 3, regulatory)
- ADCK2 (aarF domain containing kinase 2)
- NCKAP1 (NCK associated protein 1)
- CEP97 (centrosomal protein 97)
- TP53BP1 (tumor protein p53 binding protein 1)
- CSTF2 (cleavage stimulation factor subunit 2)
- PTPRK (protein tyrosine phosphatase receptor type K)
- ADIPOR2 (adiponectin receptor 2)
- ANGEL2 (angel homolog 2)
- SH3BP5 (SH3 domain binding protein 5)
- ANGPTL4 (angiopoietin like 4)
- ASAP3 (ArfGAP with SH3 domain, ankyrin repeat and PH domain 3)
- CLN3 (CLN3 lysosomal/endosomal transmembrane protein, battenin)

Gene set: CPC006 HCC515 6H-cay10594-20.0
